Gene list: EGR2 KD MOUSE GSE53388 CREEDSID GENE 2292
Species: Mus musculus
Database: Enrichr library TF Perturbations Followed by Expression
Study: GSE53388
Set type: genes differentially expressed after knockdown, knockout, mutation or overexpression of the named gene
Resource: http://www.ncbi.nlm.nih.gov/geo/

Up-regulated or higher (109):
- Treh (trehalase (brush-border membrane glycoprotein))
- As3mt (arsenite methyltransferase)
- Nhlrc1 (NHL repeat containing 1)
- Drc10 (dynein regulatory complex subunit 10)
- Ampd3 (adenosine monophosphate deaminase 3)
- Kcp (kielin/chordin-like protein)
- Lrrc36 (leucine rich repeat containing 36)
- Ihh (Indian hedgehog)
- Ctse (cathepsin E)
- Klhl23 (kelch-like 23)
- Crlf1 (cytokine receptor-like factor 1)
- Mpped1 (metallophosphoesterase domain containing 1)
- Mpo (myeloperoxidase)
- Batf2 (basic leucine zipper transcription factor, ATF-like 2)
- Cyb5r2 (cytochrome b5 reductase 2)
- Cep170b (centrosomal protein 170B)
- Grp (gastrin releasing peptide)
- Gucy2c (guanylate cyclase 2c)
- Klf1 (Kruppel-like transcription factor 1 (erythroid))
- Nudt3 (nudix hydrolase 3)
- Ccn2 (cellular communication network factor 2)
- Lcn2 (lipocalin 2)
- Fpr1 (formyl peptide receptor 1)
- Stra6 (stimulated by retinoic acid gene 6)
- Lce3b (late cornified envelope 3B)
- Wdr86 (WD repeat domain 86)
- Krt19 (keratin 19)
- Apobec2 (apolipoprotein B mRNA editing enzyme, catalytic polypeptide 2)
- Slc22a3 (solute carrier family 22 (organic cation transporter), member 3)
- Ppfia3 (protein tyrosine phosphatase, receptor type, f polypeptide (PTPRF), interacting protein (liprin), alpha 3)
- Notum (notum palmitoleoyl-protein carboxylesterase)
- Aqp1 (aquaporin 1)
- Optc (opticin)
- Tfr2 (transferrin receptor 2)
- Aanat (arylalkylamine N-acetyltransferase)
- Pklr (pyruvate kinase liver and red blood cell)
- NEPNP
- Gsx1 (GS homeobox 1)
- Crygs (crystallin, gamma S)
- Kcnk16 (potassium channel, subfamily K, member 16)
- Krtap5-3 (keratin associated protein 5-3)
- Hnrnpa0 (heterogeneous nuclear ribonucleoprotein A0)
- Tex101 (testis expressed gene 101)
- Gtf2h3 (general transcription factor IIH, polypeptide 3)
- Tcf15 (transcription factor 15)
- Npc1l1 (NPC1 like intracellular cholesterol transporter 1)
- Clic3 (chloride intracellular channel 3)
- Hebp1 (heme binding protein 1)
- Slc5a11 (solute carrier family 5 (sodium/glucose cotransporter), member 11)
- Atp1b2 (ATPase, Na+/K+ transporting, beta 2 polypeptide)
- Stra8 (stimulated by retinoic acid gene 8)
- Ccdc57 (coiled-coil domain containing 57)
- Nr1i3 (nuclear receptor subfamily 1, group I, member 3)
- C1ql1 (complement component 1, q subcomponent-like 1)
- Capn11 (calpain 11)
- Ttc23 (tetratricopeptide repeat domain 23)
- Cracr2b (calcium release activated channel regulator 2B)
- Gfra4 (glial cell line derived neurotrophic factor family receptor alpha 4)
- Slc25a37 (solute carrier family 25, member 37)
- Smoc1 (SPARC related modular calcium binding 1)
- Blvrb (biliverdin reductase B)
- Ermap (erythroblast membrane-associated protein)
- Snrnp25 (small nuclear ribonucleoprotein 25 (U11/U12))
- Rdm1 (RAD52 motif 1)
- Psca (prostate stem cell antigen)
- Tmem191 (transmembrane protein 191)
- Fgf10 (fibroblast growth factor 10)
- Cd200 (CD200 molecule)
- Ahsp (alpha hemoglobin stabilizing protein)
- Angpt1 (angiopoietin 1)
- NR1I4
- Entpd1 (ectonucleoside triphosphate diphosphohydrolase 1)
- Grip2 (glutamate receptor interacting protein 2)
- Lrch2 (leucine-rich repeats and calponin homology (CH) domain containing 2)
- Hemgn (hemogen)
- Ptchd3 (patched domain containing 3)
- Ighg3 (Immunoglobulin heavy constant gamma 3)
- Clcnkb (chloride channel, voltage-sensitive Kb)
- Xirp1 (xin actin-binding repeat containing 1)
- Hsd11b2 (hydroxysteroid 11-beta dehydrogenase 2)
- Paqr3 (progestin and adipoQ receptor family member III)
- Gypa (glycophorin A)
- Ntsr2 (neurotensin receptor 2)
- Camp (cathelicidin antimicrobial peptide)
- Otoa (otoancorin)
- Rnf222 (ring finger protein 222)
- Ajuba (ajuba LIM protein)
- Cilp2 (cartilage intermediate layer protein 2)
- Cd24a (CD24a antigen)
- P2rx5 (purinergic receptor P2X, ligand-gated ion channel, 5)
- Lgalsl (galectin like)
- Dspp (dentin sialophosphoprotein)
- Trem1 (triggering receptor expressed on myeloid cells 1)
- Reg3a (regenerating islet-derived 3 alpha)
- Rnf183 (ring finger protein 183)
- Plppr3 (phospholipid phosphatase related 3)
- S1pr5 (sphingosine-1-phosphate receptor 5)
- Atp2b4 (ATPase, Ca++ transporting, plasma membrane 4)
- Gja5 (gap junction protein, alpha 5)
- Tjp1 (tight junction protein 1)
- Glis1 (GLIS family zinc finger 1)
- Npvf (neuropeptide VF precursor)
- Cma1 (chymase 1, mast cell)
- Yif1a (Yip1 interacting factor homolog A (S. cerevisiae))
- MT2A
- PTPRVP
- Gzmm (granzyme M (lymphocyte met-ase 1))
- P2ry2 (purinergic receptor P2Y, G-protein coupled 2)
- Chp2 (calcineurin-like EF hand protein 2)

Down-regulated or lower (240):
Abra, Acvr2a, Acyp2, Adgb, Aicda, Aif1, Aim2, Ak7, Aldh3b1, Alg9, Amacr, Ankle1, Arhgef11, Aspm, Atoh1, Aurkb, B3gnt2, Bag3, Bcat1, Bcl2, Bmp2, Bpnt1, Brip1, Btg2, C1qb,
Cadps2, Caprin2, Capsl, Carns1, Ccdc112, Ccdc175, Ccn6, Ccnb2, Ccrl2, Cd83, Cdc25c, Cdc6, Cdca5, Cdca7, Cdk14, Cdkn1a, Cdkn3, Cenpe, Cenpf, Cenpi, Cep55, Cerk, Chat, Chst14, Cldn16,
Clec4d, Clspn, Coch, Col2a1, Cpm, Crhbp, Crtap, Csf2, Ctnnd2, Ctsl, Cxcl10, Cxcl2, Cyb5r1, Cylc1, Cyp2r1, Cyp2s1, DEFB103A, Dntt, Drc1, Dstyk, Dync2h1, Dynlt2b, Dyrk3, E2f7, Eldr,
Enkd1, Epgn, Eppk1, Esm1, Espl1, Esyt3, Fam110a, Fam124b, Fam72a, Fgf8, Fgf9, Fggy, Fkbp4, Gabra5, Gap43, Gas2, Gas2l3, Gpr15, Gpsm2, Gpx8, Gsta4, Gtse1, Gzma, Gzmb, Hacd1,
Havcr2, Hmga2, Hoxa5, Hpse, Hspa1a, Hspa1b, Hspa2, Hspb1, Hyal1, Ifit1, Ifit3, Ifitm1, Igfbp1, Igfbp4, Irak2, Isg15, Itga1, Jagn1, Jpt2, Kcna4, Kif11, Kif15, KIF4A, Klhl12, Knl1,
Kntc1, Krt39, Krtdap, Lad1, Lif, Lin7a, Lix1, Lmod3, Magea3, Mblac1, Mcm10, Melk, Metrnl, Mettl27, Mgmt, Mmp3, Morn2, Mreg, Mro, Mx2, Myl10, Myo3a, Ncapg2, Ncaph, Ndc80,
Neb, Neurl1b, Nfkbid, Nipal1, Nlrx1, Npas2, Nuak1, Oasl2, Omd, Orai3, Oscp1, Ovgp1, Pakap, Pbk, Pdcd1, Pdlim4, Phlda3, Pimreg, Plek2, Plekha6, Poglut3, Pole, Polr3g, Pou4f1, Pparg,
Ppic, Ppp1r3b, Prickle1, Proca1, Prpf18, Prr11, Psd2, Pspn, Psrc1, Ptgir, Pygl, Rad54b, Rbakdn, Rbm20, Rnpep, Rpl39l, Sall4, Scgn, Serpine2, Sfrp2, Shcbp1, Shisa2, Ska3, Slc10a3, Slc22a2,
Sat2, Slc6a19, Slc7a3, Sowaha, Spaca7, Spata33, Spc24, Spdl1, Spin4, Sqor, St6galnac3, Stard6, Stil, Styk1, Syne3, Tead1, Tfec, Timeless, Tlcd1, Tlcd5, Tmem74b, Tmie, Tnf, Tnfsf4, Top3a,
Traf4, Trank1, Trip13, Trnp1, Tshz3, Tspoap1, Ttk, Tyrobp, Ube2t, Uhrf1, Vsig2, Wnk3, Zbtb45, Zfp90, Zic2
